Organism: Homo sapiens
Source: Enrichr library LINCS L1000 Chem Pert Consensus Sigs
Set type: genes differentially expressed after treatment with a drug or compound
Resource: https://maayanlab.cloud/sigcom-lincs/#/Download

Up-regulated or higher (247):
HELLS EXOC5 PLK1 KPNA2 SPON1 TPX2 PBK NCAPG CCL20 CILP AURKB THBS1 POLR3G GAS2 LMNB1 LYPD1 EIF4EBP1 TPD52 PLAU CXCL11 EREG TNFRSF21 FKBP14 PAK1IP1 AURKA
CX3CR1 EPYC ELP5 DDX39A HMMR TTC27 BEX1 MYCN ENPP1 HIKESHI PFAS ZNF593 PAICS GPRC5B PNP PSRC1 DNAJC9 SLC1A3 ATIC BCAT1 PSPH THBS4 TIPIN ST6GALNAC5 PRIM1
CPE GUCY1A1 CHEK1 DCTPP1 MYB MRPL13 BRIX1 CYCS CPVL RABEPK GLDC NOL9 CKS2 OGFOD1 LRRC17 CCNA2 CDKN3 BIRC5 PRKDC CXCL9 POLG2 CCNB1 MCM6 NDC1 MTERF3
DNAJA3 RUVBL1 PNO1 PKIA CLGN NOLC1 CDCA3 UGT2B28 ASH2L HSP90AA1 GCA DARS2 POLR3K ANK2 MCM4 ITGAE PEG10 CENPU RAD51 UBE2C RANBP1 GART PLXNC1 ADIRF CNN3
SGCE NREP RAD54B GPX7 UAP1 PSMC3IP SPC25 BTG3 MCM3 CA2 TYMS SLC25A15 SRPRB TXNDC9 CCT5 OLFML2B MRPS16 DLGAP5 SEH1L PUF60 DTYMK RAPGEF5 GSTM3 MMD ADGRG2
RRM2 CPA3 CDC6 VRK1 NGRN NPRL2 TSPAN8 ZWILCH CFB PLPBP PLIN1 NOP16 PDGFRL ADIPOQ ACAT2 NUP93 NOP56 GIMAP6 MTHFD1 ERH BCS1L DBF4 IL17RB ELANE TSPYL5
SFRP4 MCM5 CDCA4 COL10A1 EAF2 CLU POLR2D TRMT13 AK2 MYBL1 SPARCL1 PDLIM3 EXOSC8 UCHL1 JUN POLE2 LAPTM4B COMMD3 SLC25A32 TFEC NUSAP1 OIP5 EFHD1 SCG2 MRTO4
CCL8 CXCL10 MARCKS GINS1 GEMIN6 ATAD2 PDSS1 DKK1 SST RPP40 PMS1 GINS2 ZNF232 WT1 MAD2L1 PPAT CDC20 ANAPC1 FABP4 DTL PEG3 SPINK2 FAM216A JPT1 LPL
POLE3 TLR4 EXOSC10 MCM2 E2F5 COMP GIMAP4 SCGB2A1 NSD2 BUB1 MECOM CREB1 CDC45 EXO1 C3 KHDRBS3 IFRD2 RNASEH2A ODC1 CDH6 MCM10 NCBP1 LRRC15 P2RX5 BARD1
PRPF4 CP ADK SPRED2 TMPRSS3 FABP5 SLC19A3 THY1 SUPV3L1 SRM MUC16 LSM1 CKS1B ASRGL1 CDC7 HSPA14 ARHGAP29 ZWINT TSEN2 WDR12 GCH1 SRSF7

Down-regulated or lower (249):
P3H2, POR, HBP1, SLC25A6, EPN2, CCL18, LBH, KCND3, SLC1A1, EPB41L1, KDM5D, SNX1, PCP4, MBOAT7, DRAM1, SCGB1A1, IFI16, PENK, COL7A1, PERP, CA12, LAMP3, WIF1, OXA1L, CYP1B1,
TLE4, NAV2, LPXN, DDX3Y, MXI1, USP3, SLC39A8, SERINC5, IFITM1, PDZK1IP1, LRP10, CDC25B, MET, ABHD2, TPP1, PSAP, PRKCSH, NDRG2, CES2, PGGHG, TRAF3IP2, IGBP1, TSPAN1, KLHL24, PPP3CA,
EIF5A, REV3L, AQP3, MKRN1, EIF1AY, REG1A, RPS4Y1, SMAD7, TRIM2, WLS, RNF128, DSP, PPOX, CST1, ANPEP, DNAJB9, ATP6V0E2, APOD, DEGS1, SHC1, FADS3, CDKN1A, APOE, PHYH, EEIG1,
TP53I3, ZNF580, QPCT, TMPRSS2, FZD2, ATP9A, INSR, CRYL1, PTMS, BPGM, PNPLA6, PNMA8A, CLIC3, SATB2, HNMT, TNFSF10, DSG3, ARID5B, SRGN, PTPRE, SPR, FDXR, MICAL1, KRT6A, CD55,
FTH1, SFN, GPNMB, EFNA1, ATP6V1F, DST, TP63, HECA, ECHDC2, TGFBI, RPS27L, MKNK2, SELENOP, BTG1, SLC25A1, SPOCK1, AMIGO2, BTG2, DDIT4, MAOA, NINL, NME4, VIM, TPD52L1, PDE4A,
MMP12, HLA-DQA1, MAF, FUCA1, RALGDS, PSMB8, GPR87, SIK1, ADM, YPEL5, LYPD3, CEACAM6, TLE5, MAPKAPK2, VAT1, VPS13C, FOXO4, ORAI3, CCNG1, GREM1, EDN3, SPRR1B, SERPINB5, TACC2, HEBP1,
CEMIP, RAC2, SDC3, GALNT11, NEBL, SEMA3C, COL4A6, IPCEF1, HMOX1, DLD, SLC38A1, TST, TRIM22, TGM2, CDK5, FOXF1, R3HDM4, RNH1, RNF43, PLD3, AHNAK2, GPC1, EDEM1, CES1, CAPG,
CEACAM5, GNAS, HLA-B, IFITM3, STAT6, SPATA20, GSDME, SEMA5A, TRAPPC6A, RUBCNL, MME, TLK2, GDF15, GNAI1, NBR1, GPR137B, COXFA4L2, EMP3, TRIP6, E2F2, TRIB3, ARF5, PBXIP1, PRAME, LMO3,
CTSL, SPINK4, SH3GLB2, CCNG2, FAM13A, WFS1, SGK1, SCPEP1, TM9SF3, VEGFA, STAG2, SCNN1A, CLTB, SH3BGRL, ACKR3, TACSTD2, IGFBP6, CUX1, LMOD1, KRT6B, NCF2, MCOLN1, DMBT1, TFPI, OLFM4,
DNAJB2, FBN2, TBX3, ABCA1, GRN, BLNK, CST4, CNN1, SLC6A8, APLP2, SERPINB9, IFITM2, NFIL3, MVP, SRC, LITAF, ALDH3A1, CTSF, NOP53, PCBP2, EIF2S3, NEDD9, NPEPL1, NUPR1

Gene list: Estrone
